# CPC006 HCC515 24H-BRD-K02113016-44.4

Organism: Homo sapiens
Source: Enrichr library LINCS L1000 Chem Pert
Set type: genes differentially expressed after treatment with a drug or compound
Resource: https://clue.io/

Up-regulated or higher (14):
AMDHD2 AOX1 APOE ARHGAP35 ATP2C1 CASP10 CEP76 MNAT1 PLP1 PLXDC1 RNASEH2A SYK TRIM13 UTP25

Down-regulated or lower (10):
ADAM17, ATP6V1E1, DRD1, OXCT1, ANXA2P2, ANXA2P1, BCL2, ATP6V0A1, ACAA2, AICDA
